influenza A_mouse_lymph node, 2 days post-infection_GSE57453_microbe:330
Mus musculus, Enrichr library Microbe Perturbations from GEO

Study: GSE57453
Set type: genes differentially expressed after infection
Resource: http://www.ncbi.nlm.nih.gov/geo/

Up-regulated or higher (368):
Zfas1, Atp5mj, 6330407A03Rik, 9930111J21Rik2, Sp140l1, A530040E14Rik, Alas2, Anapc13, Apobec1, Apobec3, Arhgap25, Arhgap26, Atp5if1, B2m, Bank1, Baz1a, Baz2b, BC028528, BC094916, BC147527, Bcl11a, Bdp1, Birc3, Blnk, Bmp2k,
Bpgm, Bst2, Btg1, Btk, Sp140l2, C3ar1, Capg, Casp1, Casp4, Ccdc50, Ccl6, Ccni, Ccnyl1, Ccser2, Cd164, Cd180, Cd19, Cd22, Cd24a, Cd37, Cd38, Cd47, Cd53, Cd69, Cd72,
Cd74, Cd79a, Cd79b, Cd81, Cd86, Cfl1, Chmp4b, Cltc, Copb2, Cox17, Cr2, Crtc2, Csde1, Cst3, Ctsh, Ctss, Cxcl2, Cxcr4, Cybb, Cytip, D130062J21Rik, D17H6S56E-5, Daxx, Dazap2, Ddx1,
Ddx60, Dnajb6, Dock10, Dpp4, Dtx3l, Dusp1, Ebf1, Eif2ak2, Eif2s3x, Emg1, Epb41, Etnk1, Evi2a, Fam107b, Fam111a, Fam177a, Fchsd2, Fcmr, Fcrl1, Fn1, Fnbp4, Fos, G530012D18Rik, Gatad2b, Gbp11,
Gbp4, Gbp9, Gdap10, Gdi2, Ghitm, Gm10481, Gm10684, Gm10825, H3f5, Ubb-ps, Supt4b, Gm3579, Gvin2, Gm5431, Gm5643, Usf3, Rpl32l, Gvin-ps3, Gvin4, Gpr171, Gpr18, Gpr65, Gramd2b, Grn, Gvin1,
Gzma, H1f2, H2-Aa, H2-Ab1, H2-DMa, H2-DMb2, H2-Eb1, H2-Oa, H2-Ob, H2-Q6, H2-T10, H2-T23, H2-T24, H2-T22, H3f3b, Hadha, Hbb-b1, Hcls1, Herc6, Hnrnpa1, Hsbp1, Ifit3b, Ifi203, Ifi27l2a, Ifi30,
Ifi35, Ifi47, Ifih1, Ifit1, Ifit2, Ifit3, Ifitm2, Ifitm3, Ighv1-26, Ighv1-72, Igkv1-117, Igkv1-135, Igkv6-15, Igkv6-23, Ikzf3, Ing3, Irf2, Irf7, Irf9, Irgm1, Irgm2, Irs2, Isg15, Isg20, Kdm5a,
Klf6, Kmo, Lamp2, Laptm4a, Lgals8, Lgals9, Lmo2, LOC433053, Ltb, Ly6c1, Ly6d, Ly6e, Ly6a, Ly86, Lyn, Lyz1, Lyz2, Mapk1ip1l, Mef2c, Mitd1, Ifi211, Mpeg1, Mrpl30, Mrps18c, Ms4a1,
Ms4a4c, Mtdh, Mx2, Myc, Myo1e, Nampt, Ndufa6, Ndufb7, Nedd8, Nmi, Nop53, Nucb2, Oas2, Oasl2, Ogfr, Otud4, P2ry10, Pabpn1, Parp14, Pax5, Pf4, Phf11a, Phf11c, Phip, Pik3ap1,
Pkig, Plac8, Plaur, Plek, Plk2, Plp2, Pml, Pnpt1, Pole3, Pou2af1, Ppa1, Ppig, Ppm1k, Prpf38b, Prr13, Psma3, Psmc3, Psmc5, Psme1, Ifi213, Ifi209, Rab21, Rab30, Rab8a, Ralgps2,
Rasgef1b, Rasgrp3, Rbm3, Rel, Rere, Rgs2, Rigi, Rnase6, Rnf213, Rnf7, Rpl11, Rpl13, Rpl23, Rpl34-ps1, Rpl4, Rps10, Rps26, Rps27rt, Rsad2, Rsf1, Rtp4, S100a11, S100a4, S100a6, S100a9,
Samd9l, Samhd1, Sar1a, Sars1, Scd1, Sec61g, Sell, Sem1, Serinc3, Serp1, Serpinb1a, Sesn1, Setdb2, Sh3bgrl3, Sik1, Sla, Slc9a7, Slfn1, Slfn10, Slfn2, Smap2, Smchd1, Smim7, Snca, Snora44,
Snora5c, Snx2, Snx5, Sp100, Sp110, Sp140, Srgn, Srp54c, Stard7, Stat1, Stat2, Stat3, Stk17b, Stk38l, Stt3a, Swap70, Sypl1, Tagln2, Tap1, Tax1bp1, Tcf4, Tcp1, Tec, Tgif1, Tgtp1,
Themis2, Thrap3, Tlr1, Tlr7, Tmem123, Tmem50a, Tmem50b, Tnfrsf13c, Tor1aip1, Tor3a, Trafd1, Trim12a, Trim25, Trim30a, Trim30b, Trim30d, Trim34a, Trim56, Tsc22d3, Tubb2a, Tut4, Txn1, Tyrobp, Ube2j1, Ubl3,
Unc93b1, Usp18, Usp25, Uvrag, Vcpip1, Vim, Wac, Wdr43, Wnk1, Xaf1, Xrn2, Zbp1, Zcchc9, Zfp36l2, Zfp809, Zhx1, Zfp318, Zup1

Down-regulated or lower (232):
Anp32a, Leprotl1, Ywhah, Cd3g, H4c14, Sec11a, Rn18s, Tuba1c, Inpp4b, Scnm1, Tesk1, Qtrt1, Tox, Xcl1, Cxcr3, Fxyd5, Cers2, Golt1b, Cox6b1, Dgkz, Rac2, Cd8a, Snord104, Dync1i2, Vps26b,
Pfn1, Lamtor3, Hnrnpf, Snora31, Anapc11, Gm15466, Hapstr1, H2bc23, H4c1, Scarna17, Acadm, Ddx17, Cnn2, Dnajc8, Dynll1, Creb1, G930009F23Rik, AB124611, Snord49b, Gm6682, Bcap31, Acyp1, Ranbp9, Stmn1, Trav12-2,
H2ac7, Trbv13-2, Rpl13a, Gm8580, Ccdc25, Hsph1, Art2b, Trav9d-3, Rasgrp1, Ccnd2, Cd3d, Pqbp1, Trav4d-4, Lck, Tmem223, Fem1a, Cd27, Med11, Rps14, Gtf2i, Gimap4, Dgka, Spred2, Hspa8, Atf7ip,
Rsu1, Myl6, Sumo1, Lsp1, Lef1, Nabp2, H2ac19, Otulinl, Arrb2, Mir103-2, Nabp1, Mrps26, Rab8b, Snord55, Lsm3, Hmgb2, Eif4h, H2az1, Ppp1r14b, Pole4, H2ac18, Bex3, Lgals1, Tcf7, Gm6195,
Rbm4b, Paip2b, Atp1b1, Trp53, Rnps1, Vasp, Bcl11b, H4c2, Ppt1, Cdkn1b, Hsp90ab1, Gabarap, Arl4c, Pa2g4, Septin1, Fgfr1op2, Snapc5, Dctpp1, AY036118, HIST1H2AP, Cd82, Hba-a1, Itk, Trdv2-2, Thy1,
Tecr, Srsf10, Dnajc3, Ppp2r5a, Smc4, Serbp1, Rn4.5s, Rnf169, Ptma, Cd2, Pcbd2, Kbtbd11, Rpl29, 5730408K05Rik, Nucks1, Prkacb, H4c3, Rgs10, Rap1a, Snord82, Snrpd3, Hsd11b1, Nap1l4, Eif4a1, Cd8b1,
Gtf2a1, Fbxl14, Lat, Ncbp3, H4c4, Rbm38, H2bc13, H2bc7, Snx14, Rs5-8s1, Egr2, Pak2, Gm10548, Me2, Vpreb1a, Cotl1, Sec61a1, Cldn25, H4c9, Srpk1, Arhgdib, Atp6v1d, Arhgef1, Ift80, Prps2,
Ppic, Cyba, Ikzf1, Emp3, S100a10, Timm8b, Anp32b, Znhit6, HPVC-PS, Trgv6, Mgst2, Themis, Rasal3, Pnn, Dapl1, H4c16, Spop, Grap2, Cd3e, Lasp1, Fyb1, Il6st, Ap1ar, Ctsw, Ss18,
Nsmce2, Baz1b, Actb, Pold3, H2ac23, Arhgap9, Cd5, H2ac21, Lcp2, Erg28, Erh, Chd4, Septin9, Arf3, Chd3, Snrnp70, Cct6a, Snord3b4, Trav14d-3-dv8, Rela, Gm15455, Znhit1, H2ac22, Pfdn2, Hsp90b1,
Fyn, Ccr9, Tmsb10, Higd2a, H2ac25, Sdhc, Stk38
